Organism: Mus musculus
Source: Enrichr library RummaGEO DrugPerturbations 2025
Set type: genes differentially expressed after treatment with a drug or compound
Resource: https://rummageo.com/

Up-regulated or higher (27):
Ikzf3, Mybpc1, Xpnpep1, Elk4, Wdr27, Hoxc6, Ak3, Slc45a3, a, Pou2af2, Haus6, Nudt22, Ltb, Txndc5, Col5a2, KIAA1217, Sspn, Tnfsf8, Arl5a, Lmo7, Frem1, Pan2, Ogt, Fam111a, Cacna1h,
Fras1, Atp8b2

Down-regulated or lower (43):
Bag6, Chpf, Coq10b, Ddx24, Eif4b, Fam107b, Gadd45a, Gfi1, Gla, Glul, H3-3B, Hbegf, Ifrd1, Junb, Mapk6, Morf4l2, Mrpl54, Mtch2, Ndel1, Sf1, Opa3, Oser1, Per1, Phykpl, Plekho2,
Plk2, Plpbp, Ppp1r15a, Rasd1, Sidt2, Slc25a3, Snx20, Spns2, Sqstm1, Sun2, Tfip11, Trib1, Trp53inp2, Txnip, Ubn1, Usp53, Wdr18, Zfp655

Gene set: GSE180951 2 V 4 BLEOMYCIN MOUSE
Study: GSE180951
